# L-Thyroxine (sodium salt pentahydrate)_RPMI-7951

Organism: Homo sapiens
Source: Harmonizome dataset Tahoe Therapeutics Tahoe 100M Perturbation Atlas
Set type: drug perturbation
Association: gene-drug perturbation associations by differential expression of gene following drug perturbation
Measurement: gene expression by RNA-seq

L-Thyroxine (sodium salt pentahydrate) perturbation in RPMI-7951 cell line (Tahoe Therapeutics)

Increased expression (100):
- STC1 (stanniocalcin 1)
- ITGB1 (integrin subunit beta 1)
- GOLGA4 (golgin A4)
- HIF1A (hypoxia inducible factor 1 subunit alpha)
- ATP13A3 (ATPase 13A3)
- ESYT2 (extended synaptotagmin 2)
- CD109 (CD109 molecule)
- B2M (beta-2-microglobulin)
- HIVEP2 (HIVEP zinc finger 2)
- VEGFA (vascular endothelial growth factor A)
- FNIP1 (folliculin interacting protein 1)
- NGLY1 (N-glycanase 1)
- SETD5 (SET domain containing 5)
- TMF1 (TATA element modulatory factor 1)
- YEATS2 (YEATS domain containing 2)
- XPO1 (exportin 1)
- TENT5A (terminal nucleotidyltransferase 5A)
- KMT2E (lysine methyltransferase 2E (inactive))
- DLG1 (discs large MAGUK scaffold protein 1)
- JARID2 (jumonji and AT-rich interaction domain containing 2)
- NAV2 (neuron navigator 2)
- GPCPD1 (glycerophosphocholine phosphodiesterase 1)
- ARRDC3 (arrestin domain containing 3)
- OPTN (optineurin)
- ARHGAP5 (Rho GTPase activating protein 5)
- BRWD3 (bromodomain and WD repeat domain containing 3)
- SETD2 (SET domain containing 2, histone lysine methyltransferase)
- CDCP1 (CUB domain containing protein 1)
- SNAP25 (synaptosome associated protein 25)
- ELP2 (elongator acetyltransferase complex subunit 2)
- BHLHE40 (basic helix-loop-helix family member e40)
- ITSN2 (intersectin 2)
- AVL9 (AVL9 cell migration associated)
- SMG1 (SMG1 nonsense mediated mRNA decay associated PI3K related kinase)
- DENND4C (DENN domain containing 4C)
- RB1CC1 (RB1 inducible coiled-coil 1)
- ADM (adrenomedullin)
- MMP12 (matrix metallopeptidase 12)
- NCKAP1 (NCK associated protein 1)
- ZNF292 (zinc finger protein 292)
- KLF7 (KLF transcription factor 7)
- AGPAT5 (1-acylglycerol-3-phosphate O-acyltransferase 5)
- ZEB2 (zinc finger E-box binding homeobox 2)
- SFXN1 (sideroflexin 1)
- PHC3 (polyhomeotic homolog 3)
- PHF3 (PHD finger protein 3)
- ARHGAP21 (Rho GTPase activating protein 21)
- NR1D2 (nuclear receptor subfamily 1 group D member 2)
- CNBP (CCHC-type zinc finger nucleic acid binding protein)
- TAF1D (TATA-box binding protein associated factor, RNA polymerase I subunit D)
- TPM3 (tropomyosin 3)
- PGK1 (phosphoglycerate kinase 1)
- TRPM7 (transient receptor potential cation channel subfamily M member 7)
- CEP95 (centrosomal protein 95)
- ITCH (itchy E3 ubiquitin protein ligase)
- FNDC3A (fibronectin type III domain containing 3A)
- HELZ (helicase with zinc finger)
- SLC41A2 (solute carrier family 41 member 2)
- MKLN1 (muskelin 1)
- DHRS3 (dehydrogenase/reductase 3)
- NR3C1 (nuclear receptor subfamily 3 group C member 1)
- ANKRD12 (ankyrin repeat domain 12)
- PPP1R15A (protein phosphatase 1 regulatory subunit 15A)
- MATR3 (matrin 3)
- AXL (AXL receptor tyrosine kinase)
- IL6ST (interleukin 6 cytokine family signal transducer)
- ELL2 (elongation factor for RNA polymerase II 2)
- CDON (cell adhesion associated, oncogene regulated)
- KDM2A (lysine demethylase 2A)
- RBPJ (recombination signal binding protein for immunoglobulin kappa J region)
- FOSL1 (FOS like 1, AP-1 transcription factor subunit)
- SF3B1 (splicing factor 3b subunit 1)
- P4HA1 (prolyl 4-hydroxylase subunit alpha 1)
- PPP1CB (protein phosphatase 1 catalytic subunit beta)
- ZNF654 (zinc finger protein 654)
- MLLT10 (MLLT10 histone lysine methyltransferase DOT1L cofactor)
- CIRSR (corepressor of RBPJ and splicing regulator)
- PUM2 (pumilio RNA binding family member 2)
- HOOK2 (hook microtubule tethering protein 2)
- OGT (O-linked N-acetylglucosamine (GlcNAc) transferase)
- MMAB (metabolism of cobalamin associated B)
- UBA2 (ubiquitin like modifier activating enzyme 2)
- MAP2K1 (mitogen-activated protein kinase kinase 1)
- MSN (moesin)
- STAT1 (signal transducer and activator of transcription 1)
- ABCA5 (ATP binding cassette subfamily A member 5)
- TASOR2 (transcription activation suppressor family member 2)
- ACBD3 (acyl-CoA binding domain containing 3)
- PREPL (prolyl endopeptidase like)
- PPP2R2A (protein phosphatase 2 regulatory subunit Balpha)
- OGA (O-GlcNAcase)
- RAB6A (RAB6A, member RAS oncogene family)
- ARHGAP12 (Rho GTPase activating protein 12)
- UBR5 (ubiquitin protein ligase E3 component n-recognin 5)
- TP53BP1 (tumor protein p53 binding protein 1)
- NRIP1 (nuclear receptor interacting protein 1)
- ACTR3 (actin related protein 3)
- ATRN (attractin)
- ARFGEF2 (ARF guanine nucleotide exchange factor 2)
- CDC73 (cell division cycle 73)

Decreased expression (100):
- FN1 (fibronectin 1)
- VIM (vimentin)
- TIMP3 (TIMP metallopeptidase inhibitor 3)
- CXCL8 (C-X-C motif chemokine ligand 8)
- COL1A1 (collagen type I alpha 1 chain)
- PSD3 (pleckstrin and Sec7 domain containing 3)
- HSPA5 (heat shock protein family A (Hsp70) member 5)
- CDH13 (cadherin 13)
- COL1A2 (collagen type I alpha 2 chain)
- TMSB10 (thymosin beta 10)
- FRMD4A (FERM domain containing 4A)
- ABL2 (ABL proto-oncogene 2, non-receptor tyrosine kinase)
- SERPINE1 (serpin family E member 1)
- EGR1 (early growth response 1)
- COL6A2 (collagen type VI alpha 2 chain)
- EXT1 (exostosin glycosyltransferase 1)
- APCDD1L (APC down-regulated 1 like)
- COL5A1 (collagen type V alpha 1 chain)
- AGAP1 (ArfGAP with GTPase domain, ankyrin repeat and PH domain 1)
- GLIS3 (GLIS family zinc finger 3)
- IL1B (interleukin 1 beta)
- SLIT2 (slit guidance ligand 2)
- COL6A1 (collagen type VI alpha 1 chain)
- COL7A1 (collagen type VII alpha 1 chain)
- ADAMTS6 (ADAM metallopeptidase with thrombospondin type 1 motif 6)
- TGFBI (transforming growth factor beta induced)
- INHBA (inhibin subunit beta A)
- ZEB1 (zinc finger E-box binding homeobox 1)
- TNNC1 (troponin C1, slow skeletal and cardiac type)
- POTEF (POTE ankyrin domain family member F)
- ZMYND8 (zinc finger MYND-type containing 8)
- RALY (RALY heterogeneous nuclear ribonucleoprotein)
- PTPRG (protein tyrosine phosphatase receptor type G)
- NAV1 (neuron navigator 1)
- RAB7A (RAB7A, member RAS oncogene family)
- ASPH (aspartate beta-hydroxylase)
- TMEM178B (transmembrane protein 178B)
- ZBTB38 (zinc finger and BTB domain containing 38)
- TNS3 (tensin 3)
- PDE4D (phosphodiesterase 4D)
- SP100 (SP100 nuclear body protein)
- SLC38A2 (solute carrier family 38 member 2)
- HLA-B (major histocompatibility complex, class I, B)
- TPM1 (tropomyosin 1)
- IER3 (immediate early response 3)
- EGFR (epidermal growth factor receptor)
- TPM4 (tropomyosin 4)
- AHNAK (AHNAK nucleoprotein)
- CEMIP (cell migration inducing hyaluronidase 1)
- RAD51B (RAD51 paralog B)
- TFPI2 (tissue factor pathway inhibitor 2)
- ZC3HAV1 (zinc finger CCCH-type containing, antiviral 1)
- ADAM12 (ADAM metallopeptidase domain 12)
- INTS6 (integrator complex subunit 6)
- SERPINE2 (serpin family E member 2)
- PFKFB4 (6-phosphofructo-2-kinase/fructose-2,6-biphosphatase 4)
- NDRG1 (N-myc downstream regulated 1)
- VCAN (versican)
- ROBO1 (roundabout guidance receptor 1)
- HNRNPA2B1 (heterogeneous nuclear ribonucleoprotein A2/B1)
- ZBTB20 (zinc finger and BTB domain containing 20)
- RIGI (RNA sensor RIG-I)
- IQCJ-SCHIP1 (IQCJ-SCHIP1 readthrough)
- ZSWIM6 (zinc finger SWIM-type containing 6)
- P4HB (prolyl 4-hydroxylase subunit beta)
- SLC24A3 (solute carrier family 24 member 3)
- ITPR1 (inositol 1,4,5-trisphosphate receptor type 1)
- LPP (LIM domain containing preferred translocation partner in lipoma)
- ANKRD11 (ankyrin repeat domain 11)
- PARP14 (poly(ADP-ribose) polymerase family member 14)
- FBXO11 (F-box protein 11)
- HDLBP (high density lipoprotein binding protein)
- GRB10 (growth factor receptor bound protein 10)
- ACTG1 (actin gamma 1)
- MARCKS (myristoylated alanine rich protein kinase C substrate)
- ARIH1 (ariadne RBR E3 ubiquitin protein ligase 1)
- MAML2 (mastermind like transcriptional coactivator 2)
- PDLIM5 (PDZ and LIM domain 5)
- DNER (delta/notch like EGF repeat containing)
- NPAS2 (neuronal PAS domain protein 2)
- NRP1 (neuropilin 1)
- ZFAND3 (zinc finger AN1-type containing 3)
- ATG7 (autophagy related 7)
- NABP1 (nucleic acid binding protein 1)
- POU2F2 (POU class 2 homeobox 2)
- EML5 (EMAP like 5)
- IFI6 (interferon alpha inducible protein 6)
- BRIP1 (BRCA1 interacting DNA helicase 1)
- TMEM263 (transmembrane protein 263)
- FBN1 (fibrillin 1)
- TGFB1 (transforming growth factor beta 1)
- IFI16 (interferon gamma inducible protein 16)
- THSD4 (thrombospondin type 1 domain containing 4)
- F3 (coagulation factor III, tissue factor)
- SPDYA (speedy/RINGO cell cycle regulator family member A)
- MCL1 (MCL1 apoptosis regulator, BCL2 family member)
- GNAS (GNAS complex locus)
- RND3 (Rho family GTPase 3)
- HSP90AA1 (heat shock protein 90 alpha family class A member 1)
- VCL (vinculin)
